Organism: Mus musculus
Source: Enrichr library HDSigDB Mouse 2021
Set type: gene signatures collected for Huntington's disease research
Resource: https://www.hdinhd.org/

Genes (1191):
Abcc2, Abcc9, Abhd14a, Abi3bp, Abra, Acd, Acer2, Acot1, Acot13, Acta2, Actb, Adamts12, Adamts3, Adamts6, Adgre5, Adgrf5, Adgrl3, Adgrl4, Adnp, Aff2, Agbl1, Agpat2, Ajap1, Akap10, Akap5,
Akap9, Akirin2, Alas1, Alas2, Alg11, Alg3, Alkbh6, Alms1, Angpt4, Angptl3, Ankdd1b, Ankef1, Ankhd1, Ankib1, Ankrd12, Ankrd17, Ankrd29, Ankrd34b, Ankrd34c, Ano3, Aoc3, Apbb2, Apc, Apex2, Apoc1,
Appl2, Aprt, Aqp11, Arfgef3, Arg2, Arglu1, Arhgap21, Arhgap6, Arhgef18, Arhgef33, Arid1a, Arid2, Arid5b, Arl8b, Arpp21, Asap2, Ascc3, Ash1l, Aste1, Asxl2, Asxl3, Atad2, Atad2b, Atat1, Atf2,
Atg10, Atg12, Atn1, Atp10a, Atp11c, Atp13a5, Atp8a2, Atr, Atrx, Atxn2, Axin2, Bambi, Barhl2, Basp1, Baz1a, Baz2b, Bcl2l15, Bdp1, Bex1, Bhlha15, Bicd1, Bicra, Blm, Bloc1s1, Bloc1s4,
Bmi1, Bmp2k, Bmp7, Bmpr2, Bmyc, Bnc2, Bola3, Bptf, Brca2, Bri3, Brwd3, Bsn, Btbd16, C1ql1, C2cd4d, C5ar1, Caap1, Cacna1f, Cacng3, Calb1, Cald1, Camk2n2, Camk4, Camta1, Caps2,
Capzb, Card11, Card19, Carmil1, Cartpt, Cat, Catsperz, Cavin4, Cbl, Cbll1, Cbln3, Cbr1, Ccdc141, Ccdc15, Ccdc169, Ccdc171, Ccdc18, Ccdc183, Ccdc28b, Ccdc59, Ccdc66, Ccdc74a, Ccer2, Cck, Ccl11,
Ccnb1, Ccnd3, Ccnk, Ccser1, Cd180, Cd248, Cd28, Cd300lf, Cd33, Cd68, Cd72, Cd79a, Cd93, Cdca2, Cdca4, Cdh12, Cdh3, Cdk12, Cdk2ap2, Cdk6, Cdkal1, Cdkl5, Cdr1, Ceacam2, Cebpd,
Cecr2, Cenpe, Cenpf, Cenpu, Cenpv, Cenpx, Cep112, Cep162, Cep20, Cep290, Cep295, Cep295nl, Cep350, Cep72, Cep85l, Cfap126, Cfap300, Cfap46, Cfap47, Cfap69, Cfp, Chchd10, Chd7, Cherp, Chic1,
Chn2, Cisd3, Cldn8, Clock, Cltc, Cmtm5, Cmya5, Cnksr2, Cnot3, Cnot4, Cntln, Cntn5, Cntnap2, Cntrl, Coch, Comtd1, Cops9, Corin, Coro1b, Coro6, Cox6a1, Cox6c, Cox7c, Cox8a, Cpa4,
Cpa6, Cpeb2, Cpeb4, Cr2, Cramp1, Crat, Creb3l1, Creb5, Crebbp, Creg1, Cript, Crtam, Cryab, Csmd1, Csmd2, Csmd3, Csnk2a2ip, Csnk2b, Cst3, Ctnna3, Ctxn3, Cxcr2, Cyb5r2, Cyp24a1, Cystm1,
Cyyr1, Dalrd3, Dap, Dcakd, Dcbld2, Dcc, Dcdc2b, Dcdc2c, Dclre1c, Dcp1a, Dcst1, Dctd, Dctpp1, Dcxr, Ddi1, Ddt, Dennd1b, Depdc1b, Dexi, Dgka, Dgkh, Dhdh, Dhtkd1, Diaph3, Dll4,
Dlx3, Dlx6, Dmd, Dmrt3, Dmrtb1, Dmxl2, Dnah11, Dnajc24, Dnajc4, Dnttip2, Dpysl2, Dst, Dtnb, Duoxa1, Dynll1, Dynlrb1, Dzip1, E2f8, Ebf1, Efcab5, Efna1, Efna2, Egr1, Egr2, Egr3,
Eif3k, Eif5b, Elavl4, Elf2, Elk4, Elob, Elof1, Emcn, Eng, Entr1, Ep300, Ep400, Epas1, Epb41l4b, Epb41l5, Epha6, Ephx4, Epx, Epyc, Erbb4, Erbin, Erc1, Erc2, Ercc1, Erfe,
Eri1, Esrp1, Esyt2, Etaa1, Ethe1, Eva1b, Evi2, Exo1, Exoc4, Exoc6, Exph5, Ezhip, F2rl2, F8, Fa2h, Fam135a, Fam135b, Fam178b, Fam186a, Fam186b, Fam193a, Fam221b, Fam227b, Fam228b, Fam50a,
Fam89b, Fancm, Far2, Fat2, Fat3, Fat4, Fbn2, Fbrsl1, Fbxl16, Fbxl22, Fbxo4, Fdx2, Fer, Fgd4, Fgf10, Fhl2, Fign, Filip1l, Fli1, Flt1, Fmn1, Fn1, Foxc1, Foxd1, Foxf2,
Foxj3, Foxn3, Foxp1, Foxq1, Frem3, Fstl4, Fth1, Fut9, Fxyd2, Fxyd5, Fyb2, Fzd3, G6pc3, Gab3, Gabbr2, Gabra6, Gabrb1, Gabrg3, Gabrr2, Gadd45gip1, Gal, Gamt, Gas2l3, Gatad2b, Gchfr,
Gcm1, Gcnt7, Gde1, Gdf10, Gfy, Gigyf2, Gin1, Gins2, Glcci1, Gli3, Glis1, Glis3, Gltp, Gnai2, Gnas, Gnat1, Gnaz, Gng13, Gng3, Gng5, Golgb1, Golm2, Gp1bb, Gpc6, Gpr139,
Gpr151, Gpr171, Gpr183, Gpr4, Gpr63, Gpr75, Gpr82, Gpr88, Gprin3, Gps2, Gpx3, Grap, Grik2, Grin2a, Grin2b, Grk1, Grn, Grpr, Gsdma2, Gsta13, Gstp1, Gucy1a2, Gypa, H2ac19, H2ac20,
H2bc14, H2bc21, Hacd1, Has2, Hcfc1r1, Hcn1, Hdac9, Hecw1, Helb, Helz, Herpud2, Hes3, Hes7, Hgs, Hhex, Hif1a, Hif3a, Higd1b, Hipk2, Hivep1, Hivep3, Hlx, Hmcn1, Hmgcs1, Hmx2,
Hnf1b, Hoxa5, Hoxb4, Hoxb5, Hoxb6, Hoxb7, Hoxc5, Hpcal1, Hpgd, Hrct1, Hs3st3a1, Hs6st3, Hsd17b2, Hsd3b9, Hspb1, Hspb6, Hspb7, Htr2a, Htr2b, Htr5a, Hykk, Hypk, Icam2, Idh3g, Idi2l,
Ido2, Idua, Ier5l, Ifitm10, Ifitm2, Ift43, Ift70a2, Igf2bp3, Igfbp7, Igflr1, Igsf9b, Il12a, Il15ra, Il16, Il18, Il18bp, Il2, Il20rb, Il33, Il36g, Inka1, Ino80d, Iqcj, Iqck, Iqsec1,
Irak1bp1, Irak3, Irs1, Iscu, Itga1, Itgbl1, Itpr1, Jmjd1c, Kansl1l, Kcna2, Kcnb2, Kcng1, Kcnh5, Kcnh7, Kcnip3, Kcnj16, Kif15, Kif24, Kin, Klf12, Klf2, Klf3, Klf4, Klf5, Klf6,
Klhl10, Kmt2a, Kmt2c, Kmt2e, Kmt5a, Knl1, Krtcap2, Ktn1, Lactbl1, Lama4, Lamp2, Lamtor3, Lbhd1, Lca5l, Lcor, Lcp2, Lef1, Leng9, Leo1, Lgals9, Lgr5, Lin54, Lingo2, Lmo2, Lnpep,
Lpp, Lrba, Lrch3, Lrp1b, Lrrc17, Lrrc19, Lrrc39, Lrrc58, Lrrc7, Lrrc75a, Lrriq1, Lrtm1, Lsm1, Lsm2, Lsm7, Lst1, Ltbp1, Ltbp2, Lxn, Ly6g6e, Ly96, Lyrm1, Lysmd2, Mageb16, Magi2,
Malsu1, Maml2, Mamld1, Map1b, Map3k7cl, Map3k8, Mapk6, Marchf11, Marchf4, Mast4, Mat2a, Mbd5, Mbnl1, Mcc, Mcidas, Mcmbp, Mdga2, Med26, Mest, Mettl21c, Mettl23, Mettl27, Mfap3, Mga, Micall2,
Minar1, Mki67, Mlip, Mmaa, Mmachc, Mmp13, Mmp16, Mmrn1, Mmrn2, Mms22l, Morn2, Mpc2, Mpig6b, Mpp4, Mrpl30, Mrpl34, Mrpl54, Mrps15, Mrps2, Mrps24, Mrtfb, mt-Co2, mt-Cytb, mt-Nd2, mt-Nd4l,
mt-Nd5, mt-Nd6, Mtcl2, Mtfr2, Mtx1, Muc6, Mucl3, Myh11, Myh7, Myl9, Mylk, Mylk4, Myo16, Myocd, N4bp2l2, Naa38, Naalad2, Nab1, Nasp, Nav1, Nav2, Nbea, Nbeal1, Ncam1, Ncapg,
Ncaph, Nckap5, Ncoa1, Ncoa6, Ncor1, Ncor2, Ndnf, Ndst2, Ndst3, Ndst4, Ndufa12, Ndufab1, Ndufaf4, Ndufaf6, Ndufb8, Ndufc1, Ndufs7, Ndufs8, Ndufv3, Neb, Nedd9, Nefh, Neto2, Neurod1, Neurod2,
Nexn, Nf1, Nfat5, Nfatc3, Nfia, Nfix, Nfkbia, Nfkbib, Nfkbid, Nipbl, Nkain3, Nlgn1, Nmrk1, Nmur2, Nostrin, Notum, Npas2, Npas3, Npas4, Npat, Nptx1, Npy, Nr4a1, Nr4a2, Nrg1,
Nrg3, Nrk, Nrxn1, Nrxn3, Nsmce4a, Ntm, Ntsr1, Ntsr2, Nufip2, Nup214, Nup43, Nup98, Nxpe2, Ocstamp, Oip5, Olig2, Onecut1, Onecut2, Onecut3, Opn4, Oprm1, Orc6, Oscar, Osgepl1, Osmr,
Otos, Ovol1, P2ry12, P4ha3, Pabpc1l, Pabpc5, Pacc1, Paip2, Palmd, Papolb, Pard3b, Parp2, Pax2, Pax8, Pcbd2, Pcbp3, Pcdh11x, Pcdh12, Pcdh9, Pcdha6, Pcdhb16, Pcdhb17, Pcdhb22, Pcdhb7, Pcdhga10,
Pcdhga7, Pcdhgb1, Pcf11, Pcgf6, Pclaf, Pclo, Pcm1, Pcnt, Pcp2, Pdap1, Pde3a, Pde5a, Pde6a, Pde6g, Pde6h, Pde8a, Pdgfa, Pds5a, Pdzd9, Peak1, Pemt, Penk, Pf4, Pglyrp1, Phf14,
Phf21b, Phf6, Phykpl, Pibf1, Pik3c2a, Pik3r5, Pitpnb, Pla2r1, Plagl1, Plcb4, Plec, Plekha5, Plekhn1, Pln, Plp1, Plpp3, Pmp22, Pms1, Pnpla2, Podxl, Pogz, Polq, Polr2a, Polr2c, Polr2i,
Pom121, Pou3f2, Pou4f1, Pou6f2, Pp2d1, Ppa2, Ppargc1a, Ppargc1b, Ppbp, Ppic, Ppp1r17, Ppp1r1a, Ppp3r2, Prdm5, Prdm8, Prdm9, Prelid1, Prickle4, Prima1, Prkdc, Proser1, Prpf40a, Prr15l, Prr16, Prr36,
Prrc2c, Prxl2a, Psma2, Psmg4, Ptchd1, Ptchd4, Ptgds, Ptges3l, Ptpn22, Ptprb, Ptprd, Ptprm, Ptprq, Ptrhd1, Pttg1, Pwwp2a, Pxk, Pyy, Qrich1, Qser1, R3hdm1, R3hdm2, Rab4a, Rab5a, Rab5if,
Rab7b, Rad50, Rad52, Rad54l, Ralgapa1, Ramp2, Ranbp9, Raph1, Rara, Rasa2, Rasgef1b, Rasl11a, Rbis, Rbm33, Rbm38, Rbm4, Rdh5, Reep6, Rel, Rere, Resf1, Rev1, Rev3l, Rfx7, Rgs1,
Rgs19, Rgs5, Ric8b, Rif1, Rims2, Rnf111, Rnf180, Robo4, Rorb, Rp9, Rpgrip1, Rpl10a, Rpl14, Rpl18a, Rpl19, Rpl21, Rpl27, Rpl28, Rpl37rt, Rpl4, Rpp40, Rprd2, Rps19bp1, Rps20, Rps27l,
Rpusd1, Rras, Rrbp1, Rreb1, Rtca, Rtl1, Rtl8a, Rtn4r, Rtp3, Runx1t1, Runx2, Ryr1, S100a11, S100a6, Sack1d, Sag, Sap130, Sap25, Sap30l, Sass6, Satb2, Scand1, Scaper, Scg5, Scmh1,
Scml2, Scn8a, Sec11c, Sec24a, Sec24b, Selenof, Selenom, Selp, Selplg, Sema5a, Sema6a, Septin1, Serpina10, Setd2, Setdb2, Sfr1, Sfrp5, Sgcd, Sh2b3, Sh2d3c, Sh3bgrl3, Sh3pxd2b, Sh3rf3, Shank1, Shank2,
Shc3, Shisa7, Shld2, Shprh, Shroom4, Simc1, Slain1, Slc13a1, Slc19a3, Slc22a8, Slc26a1, Slc26a3, Slc29a3, Slc35a1, Slc35f4, Slc35g2, Slc38a6, Slc5a12, Slc8a1, Slitrk3, Slurp1, Smad4, Smap1, Smarca1, Smc3,
Smpx, Smtn, Snai2, Snap91, Snapc3, Sned1, Sntg1, Snx3, Sorbs2, Sox12, Sox18, Sox7, Sp100, Sp2, Spaca6, Spata31f3, Spata7, Spata9, Spdya, Spta1, Sptbn1, Srcap, Srgap1, Srgn, Srm,
Ss18l2, Ssc5d, Ssh2, Stag1, Stap2, Stard6, Stk10, Stk3, Stk32a, Strn3, Stx19, Svep1, Swt1, Sycp2, Syn1, Syn3, Syne1, Syne2, Syt10, Tacr1, Taf9, Tagln2, Tanc2, Taok1, Tasl,
Tbc1d19, Tbc1d8, Tbck, Tbx6, Tcf7, Tcp11l1, Tead4, Tek, Tenm4, Tent2, Tet1, Tet2, Tex15, Tex47, Tfap2a, Tfg, Tg, Tgfa, Thoc7, Thpo, Timm8b, Tiparp, Tirap, Tktl2, Tlcd2,
Tlcd3a, Tm2d1, Tm4sf20, Tm6sf2, Tma7, Tmem108, Tmem150a, Tmem150b, Tmem160, Tmem258, Tmem35b, Tmem60, Tmsb10, Tns2, Tomm6, Tox, Tox2, Tra2a, Tram2, Trex1, Trim40, Trim59, Trim6, Triobp, Trmt112,
Trmt1l, Trnp1, Trpc5, Trpc6, Trpm6, Trpv3, Tshz2, Tspan18, Tspear, Tsr3, Ttc9b, Ttn, Tubgcp2, Txlng, Tyms, Tzmp1, Uba52, Ubald1, Ubc, Ube2e1, Ubn2, Uimc1, Unc13d, Unc5c, Unc80,
Upf2, Uqcr10, Uqcrb, Uqcrq, Usf3, Ush2a, Usp2, Usp50, Vax2, Vcan, Vegfb, Vezf1, Vkorc1, Vps13b, Vps13c, Vps25, Vps37a, Vsig8, Vstm4, Wasl, Wbp1, Wdcp, Wdr44, Wdr89, Wfdc1,
Wfikkn1, Whamm, Wipf3, Wnk1, Wwtr1, Xkr4, Xkr6, Xkrx, Xpa, Xrcc3, Ybx3, Yif1b, Ylpm1, Ypel3, Zbed3, Zbed6, Zbtb20, Zbtb6, Zc3h6, Zcrb1, Zdbf2, Zdhhc21, Zdhhc22, Zeb1, Zfand5,
Zfhx3, Zfhx4, Zfp14, Zfp2, Zfp37, Zfp957, Zfr, Zgrf1, Zic5, Zkscan1, Zkscan3, Zmat1, Zmiz1, Zmym2, Znrf3, Zxdc

Gene set: Down-regulated Genes In Pons Of ATXN3-KI HET Mice GSE117605
Study: GSE117605
